Organism: Homo sapiens
Source: Enrichr library RNAseq Automatic GEO Signatures Human
Set type: genes differentially expressed between conditions of a GEO RNA-seq study

Up-regulated or higher (250):
ABCA6, ABCA8, ABCA9, ABI3BP, AC068533.7, ACSF2, ADD3, ADGRE1, ADGRL2, AF011889.5, ALDH1L2, ANKHD1-EIF4EBP3, APPBP2, ARHGAP26, ARHGEF2, ARHGEF3, ARMCX1, ARMCX2, ARMCX3, ASAP3, ATP2B4, ATXN2, AURKAP1, BDKRB2, BDNF,
BMPER, BRD8, BSDC1, BST2, BTN2A3P, BTN3A1, BTN3A3, C3, CA12, CCDC69, CCN1, CCN2, CCN5, CCR1, CD74, CDC42EP2, CFAP91, CFB, CH17-472G23.4, CHI3L1, CIITA, CITED2, CLU, CNPY3, COL21A1,
COL24A1, CPT1B, CPT2, CRABP2, CRELD1, CSMD2, CUL7, CYFIP2, DDX60, DDX60L, DHCR7, DHX58, DNAI4, DNALI1, DPP4, DPYSL2, DSEL, DTNA, DUSP1, DUSP5, DUSP6, EGR2, EIF4A2, ELMO2, ENPP2,
EPSTI1, ERMP1, ESR1, F3, FAM114A1, FAM120B, FAM187A, FBLN1, FBN1, FGF7, FNDC3B, GALNT15, GBP1, GBP2, GFPT2, GGCX, GPNMB, GTPBP2, HEMK1, HERC6, HLA-DMA, HLA-DPA1, HMGCR, HSF4, IFI27,
IFI44, IFI44L, IFI6, IFIH1, IFIT1, IFIT2, IFIT3, IFITM1, IFITM4P, IFT70B, IKZF2, IL19, IL1B, INTS3, INTS6, IRF9, ITGB8, JRKL, KDM5B, KLHL15, LDLR, LIG4, LPAR1, LRIG3, LRRC27,
LSMEM1, LURAP1L, MAGED2, MAGED4B, MAN1A1, MANBA, MAP3K12, MAP9, MCC, MED17, MINDY2, MORC2, MOV10, MSMO1, MTNAP1, MX1, MX2, MYC, NAGK, NCOA7, NFE2, NID2, NMRK1, OAS1, OAS2,
OAS3, OASL, OLFML1, OLFML2A, PAPPA, PAPPA2, PARP9, PCDH18, PDE4DIP, PEX6, PHLDB2, PID1, PLAAT4, PLD1, PLPP3, POLR3D, PRPH, PRPH2, PRUNE2, PTGFR, PTGS2, QPRT, RAB27B, RASSF6, RBM4B,
RECK, RIGI, RNASEL, RP11-404P21.8, RP5-864K19.6, RPL21P75, RPL36A-HNRNPH2, RSAD2, SAMD15, SAMD9, SAMD9L, SAMHD1, SAT1, SCD, SCN1A, SELENBP1, SEMA3C, SEMA3E, SERPING1, SESN3, SGK1, SH3D19, SIAE, SLC2A10, SLC35F5,
SLFN11, SLFN5, SORBS2, SP110, SPG11, SRGAP3, SRPX, SRPX2, STARD13, STAT1, STAT2, STEAP2, SVEP1, SVIL, TBCK, TEP1, THNSL1, TIGD2, TLCD5, TLR6, TNXB, TP53BP1, TPP1, TRANK1, TRIB1,
TRIM2, TRIM22, TRIM34, TRIM69, TRPS1, TTC29, TUT7, UBA7, VAT1, WDR19, WDR5B, WDR89, XAF1, ZDBF2, ZFYVE1, ZKSCAN1, ZNF227, ZNF230, ZNF462, ZNF561, ZNF585A, ZNF605, ZNF610, ZNF680, ZNF815P

Down-regulated or lower (250):
A2M, AC005943.2, AC010970.2, ADD2, ADRM1, AFAP1L1, AKAP8, ALYREF, ANKRD13A, APOBEC3B, ARHGAP11A, ATAD3A, ATAD3B, ATG4D, ATP1B1, AURKAIP1, BAG1, BBC3, BCL7A, BCOR, BEND3, BIRC5, BRMS1, BRPF1, C19orf48P,
C3orf52, CAVIN3, CBARP, CBFB, CCDC85B, CDCA4, CDS2, CDT1, CENPB, CENPM, CERK, CHAF1A, CHST3, CLTB, CMTM4, COX20, CSGALNACT2, CXXC5, DACT1, DBNDD2, DCLK2, DLX2, DNAJC9, DND1, DNLZ,
DRAP1, DUSP12, DUSP7, DYNC2I2, DYRK1A, E2F1, EFHD2, EFR3A, ELL, EMC8, EMP2, F12, FABP5P7, FAF1, FAM107B, FOSL1, FOXD1, FOXL1, FOXP4, FRMD6, FZD8, GAN, GAS2L1, GATAD2A, GCSAM,
GDNF, GLIS2, GPAM, GPR3, GRK2, GRK6, H2AX, H2BC11, H2BC12, H2BC4, HHIP, HIC1, HIC2, HIPK3, HMGB3, HMGN2, HNRNPM, HOMER3, HOXC9, ID1, IDH2, IDH3B, IMP4, IRAK1, IRAK2,
IRX5, KCNAB1, KCTD5, KDM7A, KIF1C, KIFC3, KIRREL3, KLF16, KLHL21, KPNA2, KPNA4, KREMEN2, LDHA, LMNB2, LRP5L, LSM4, LZTS1, MAP3K2, MAPKAP1, MCM5, MEX3D, MICALL1, MMP1, MPP7, MRGBP,
MRPL20, MSX1, MT1E, MT1X, MT2A, MTND1P23, MYB, MYBL2, NDUFB7, NFKBIB, NHP2, NOP16, NOSIP, NUAK1, PAQR4, PDF, PDGFA, PDXP, PFN1, PGP, PIM3, PIN1, PITPNC1, PKMYT1, PLEC,
PLK1, PMF1, POLR3K, POP7, PPP1R1C, PRR7, PRRX2, PRSS3, PSMD7, PSMD9, PTBP1, RALY, RANBP1, RBM3, RBM38, RECQL4, RELT, RFLNB, RLF, RNF126, RNPS1, RP11-452N17.1, RP11-548K23.11, RP11-597D13.7, RP11-872D17.8,
RP5-994D16.12, RPS6KA4, RPS6KB2, RRM1, RRS1, RTKN2, RYBP, S100A16, SACK1G, SAMD1, SAMD11, SAPCD2, SDF2L1, SEC14L2, SFT2D2, SH2B3, SH3GL1, SHISAL1, SIVA1, SLC16A6, SLC18A2, SLC25A10, SLC25A5, SLC7A5, SORT1,
SPHK1, SRSF2, ST8SIA5, STK24, STMN3, STRA13, TATDN2, TBX2, TBX5, TCF3, TEDC2, THOP1, TIMCC, TIMM50, TIMP3, TK1, TMEM158, TMEM201, TNFRSF10D, TNFRSF12A, TOMM34, TOMM40, TPGS1, TRBC2, TRMT61A,
TSKU, TUBB4B, TUBB6, TUBB8P2, UBALD2, UBE2C, UBE2S, UCK2, UFD1, UPF1, UQCC3, UQCRFS1P1, VOPP1, VPS37B, WDR37, WDR45B, WDR5, YES1, YOD1, YY1, ZACN, ZBTB43, ZNF654, ZNF787, ZSWIM9

Gene list: Multi-Tissue Susceptibility Plectin Plec GSE143725 1
Study: GSE143725
